BRD-K68143200_-666_U937_6.0_h_10.0_um
Homo sapiens, Harmonizome dataset LINCS L1000 CMAP Signatures of Differentially Expressed Genes for Small Molecules

Set type: small molecule perturbation
Association: gene-small molecule associations by differential expression of gene following small molecule perturbation
Measurement: gene expression by L1000 assay

Increased expression (132):
1060P11.3, ABCB1, ADM, ADO, ALAS1, ALDH1A3, ANKRD12, ANPEP, APLP2, ARG2, ASAH1, ASNS, ATF3, BAG3, BTG2, CACYBP, CASP3, CCL2, CCL20, CCND2, CD46, CD9, CDH1, CLDN10, CLEC2B,
CLIC4, CORO1C, CPD, CTSB, CXCL8, CYP1A1, CYP1B1, DDIT3, DDIT4, DNAJA1, DNAJB1, DNAJB4, DPP4, DYNLT1, EMP1, EPRS1, ETNK1, EXOC1, FBXO11, FTH1, GABARAPL1, GADD45A, GBP2, GCLC, GCLM,
GDF15, GEM, GSPT2, GULP1, H1-2, HERPUD1, HMOX1, HSP90AA1, HSPA1A, HSPA6, HSPH1, IFI16, IFNGR1, IFRD1, IGF2R, IQGAP1, ITGB1, ITM2A, KDM7A, KRT15, KRT19, LAMP2, LGALS3, LPAR1, LUM,
MAFF, MAN1A1, MAP1LC3B, ME1, MOSPD1, MTSS1, NAMPT, NAT1, NPY, PALLD, PELI1, PERP, PICALM, PLEKHA5, PLIN2, PMAIP1, PPP1R15A, PRRC2C, PRUNE2, RABGAP1L, RAD51AP1, RAMP1, RARRES1, RB1CC1, RGCC,
RYBP, SAT1, SDCBP, SEC24B, SENP6, SERPINH1, SHROOM2, SLC7A11, SMC1A, SNAP23, SQSTM1, STAM, STK38L, TACSTD2, TARS1, TBPL1, TBX3, TDP2, TFPI2, TGM2, TIPARP, TNFAIP6, TPR, TRAF5, TXNRD1,
UBE2A, UBXN4, UPF3B, VCAM1, ZNF292, ZNF395, ZNF451

Decreased expression (64):
ENO1, CUTA, CORO1A, ZNF160, IGKC, GATM, GPRC5A, UBE2G2, SMARCD2, SCD, IGKV1-5, CCN2, LAMP5, NREP, IGHM, TPSAB1, YTHDF1, NME4, IFI44L, CXCR4, TAGLN2, ZFP36L2, IL7R, SLC75A1, ZNF652,
CXCL14, DENND2D, ATM, BAX, PEBP1, COG7, NHP2, TXNIP, CTSG, RNASET2, PLAC8, ISG15, APRT, IFIT1, CD36, PRMT1, RASA4, NOSIP, GRWD1, MS4A1, GPM6A, FLNA, P2RX5, TPSB2, PTPRK,
TGOLN2, C2CD2, CD24, CD37, IFI6, POLR2I, MAPKAPK3, AP1S1, CFD, ZNF512B, CCDC85B, LGALS3BP, MX2, PEG3
